CSDC2
Homo sapiens, Harmonizome dataset CM4AI KOLF21J CRISPRi Gene Perturbation Atlas

cold shock domain containing C2, RNA binding.  (NCBI Entrez Gene Database, 27254)

Set type: gene perturbation
Association: gene-gene perturbation associations by differential expression of gene A following perturbation of gene B
Measurement: gene expression by RNA-seq

Increased expression (234):
FBXO47, CIB4, NLRP10, NUTM2B, BRINP3, SULT1A2, CD300LF, ADGRG3, POTEI, COX7B2, TMEM151A, PLEK2, APOBEC3H, FAM163A, CD68, TOPAZ1, CAPS, PRKAG3, SPMIP7, CIMAP1D, OXGR1, SMYD1, ASB15, CRB1, CRISP1,
NANOS3, UCN, AKR7L, IGFL3, ADGRE3, SLC5A7, FAM180B, WDR87, ZNF492, PAICS, BLK, APLF, RLN3, TTLL2, MEIKIN, S100A2, TMEM121, HMX1, OR2B11, TNFSF9, NCR2, G6PD, RGPD3, ARRDC5, DUSP10,
FFAR4, RFPL3, ASB10, NFAM1, ADH1A, MFAP5, ANKRD34A, THRSP, TMEM132C, PDE6A, SPATA31G1, BNIP5, TRARG1, CCDC198, CCN5, GIPC3, OTOF, ST6GALNAC1, GRAMD1B, SPI1, KRT80, DIPK1C, TMEM273, SPMIP11, SPMIP1,
CIROZ, DPEP2NB, LINC02268, TMDD1, LOC124906010, MARCHF4, SMIM35, MINDY4B, SPRR2A, CEACAM8, TMCO2, FAM43B, ERVFRD-1, RRAGA, NKX2-5, NKX2-2, OR2A1, RAET1G, TARP, LAPTM5, TACSTD2, IL5, CEACAM5, SLC2A2, TMPRSS4,
IQCF3, CNTN6, BEST3, SBSN, SPDYC, APOBEC4, HSPB6, ELF2, SP100, TMED8, TREH, CDH19, CBX8, DRD2, MUC15, ZDHHC24, PCDH15, C11orf16, SPATA31E1, THTPA, PLGLB1, PRR15L, CALML6, KIF4B, FNDC1,
LRTM2, POF1B, ARHGAP42, PTGR2, C8orf89, MZB1, CD28, CLEC1A, LGALS14, NUP188, ADCY10, IL26, CLEC18B, GJC2, MORN5, PTHLH, TH, HLA-DQB2, EGR2, KLK5, UTS2B, LRP3, ARL13A, CRYBA1, SLC17A8,
OR52N5, CBFA2T3, CHAT, NLRP13, PRSS38, KIR2DS4, TMEM88, GCSAML, PLA2G1B, TEX35, BANF2, ST18, PPP1R3A, HEPN1, ANKRD30A, WFDC13, OR5A1, SMG6, AQP1, BTBD16, ST8SIA4, APOL5, KRTAP4-9, SDSL, ELL2,
ST8SIA6, H2BC13, ZBTB43, STIM1, FBXL4, OR2F1, CHRDL2, ZC3H6, HMGCLL1, GOLGA6A, SPNS1, ZNF501, F10, GLT8D2, UBR7, GDPD3, SLC9A2, CLSTN1, SYNPO2L, EP400, FBXO45, NRK, SLC24A3, PPP6R3, PDCD10,
ABHD12, RASGRF2, ACAT1, SLC27A5, TPRN, ALDH6A1, FARSB, CEMIP, GLE1, CDYL2, PLIN3, ZHX1, DRC2, IL4R, PRR15, RAPGEF2, CD163L1, DNTTIP2, ANO7, ENPEP, USP48, SPATA12, BRINP1, RBP2, ERVK3-1,
MAN1B1, OSBP2, SIAH2, EEF1AKMT2, NLRC4, ASIC1, PTPRG, SPATA45, UMAD1

Decreased expression (115):
DCLK3, SPACDR, LCP1, ANGPTL4, DCHS1, TLR3, H2BC12, CNOT12, ATP1A4, OTUD6B, H1-6, SUSD2, DHX34, TNS4, LRRC66, NCCRP1, PNLDC1, IL2RB, TCN1, RBM3, MISP3, CFAP251, OVOL1, FAM186A, DDTL,
PRRT4, AKR1D1, CPED1, SYCP2, ATR, FGF21, NVL, ALOX15, TMEM176B, GLUD2, IDS, SNRNP35, RAG2, XCL1, CYSRT1, IL32, TBC1D25, HSD11B1, ATP10B, CDKN3, PTGES3, KLF4, AKNAD1, SMIM45, SH2D4B,
FAM221B, PLCD4, MSMP, RERGL, LAMP3, LOXL4, GALNT9, INSYN1, C10orf143, ADAMTS15, ZNF516, HMX2, GPR173, AP3S2, PCNT, MYO1C, ZNF816, SIAH1, RPS9, FBXO24, ZNF391, IGLON5, KCNMA1, CHML, ZMYM1,
RPL7, LGALS8, TXNRD2, BRD7, HIPK2, GPHA2, PTGER3, MTA3, ALS2CL, GLB1L3, CACNG4, ZNF773, CHCHD3, TAFAZZIN, HPS4, CFTR, C11orf65, GINS2, UBE2V2, MUC19, TTN, TUBB4B, FAM217A, TMEM126B, ANKRD18A,
CLDND1, USP38, ALKBH5, CAMKK2, DENND2B, MYOZ1, SLC35H1, LMAN2, JOSD2, MTIF2, H2AZ1, BTD, NR2C2, TPRA1, UTP11
